# atracurium besilate-7477

Organism: Homo sapiens
Source: Harmonizome dataset CMAP Signatures of Differentially Expressed Genes for Small Molecules
Set type: small molecule perturbation
Association: gene-small molecule associations by differential expression of gene following small molecule perturbation
Measurement: gene expression by microarray

Increased expression (97):
IFITM1, RASAL1, RIPOR1, LZTS3, GNAS, ENGASE, AQP3, ALPK1, TREX1, PMEL, NDE1, MAP2K5, S100A6, MED6, RETREG1, ERN1, GRSF1, SLC11A1, SLC16A3, KIAA0485, FGF12, SBNO1, RNFT2, THBD, PASK,
GLS2, SH2D4A, MRNIP, AKR1C1, ATP10A, ATP9A, CDC42EP2, ERCC2, CYP1A1, USP27X, ICA1, MFAP3L, FAS, DESI2, ZNF205, TTC9, SEMA4D, DNM1, CCDC93, CHRNA3, CHKB, KIAA0930, NCAPH2, AKR1C3, ABCA7,
CAPG, PLXNB1, SH2D3A, CREM, S100A4, TESK1, IPO9, MINK1, MAST3, PILRA, OASL, ZBTB17, GYPB, AKR1C2, EHBP1L1, MAPK8IP3, DNAJC4, CACNA1D, SLC7A11, CXCR4, UBQLN4, SAT1, TIAL1, CLDN17, DYRK3,
GABRB2, TINF2, SLC48A1, CPSF1, DICER1, B4GALNT1, OSGIN1, SARM1, CCDC71, H6PD, EPHB3, FANCA, MDM2, CAPN9, HMOX1, PITPNM1, CLTA, ZNF862, ZNF767P, CACNA1H, ADARB1, CA5BP1

Decreased expression (96):
ABHD3, ANKRD36, ARHGEF26, ATP7B, BAGE, BPGM, BSPRY, CA11, CCDC25, CCDC85C, CDC42EP1, CDK3, CGREF1, CHML, CHST12, CIC, CIDEC, CLSPN, CRADD, DAPP1, DFFB, DSCAM, DYNC2H1, EFNA3, ELMO3,
EMSY, EPHA2, ERCC5, ERO1A, FAM111A, FBXO31, H4C6, HCFC2, HEMK2, HPN, HS1BP3, IL17RA, IRF2BP1, IRF7, KDM7A, KLHDC4, LHPP, LNPEP, LRP3, LTBP2, LYPD1, LZTFL1, MAGEH1, MAP1S, MCOLN3,
MITF, MMP15, MTERF1, MXD3, MYO1F, NDRG4, NES, NKAIN1, NPIPB15, NPL, NT5DC3, NUDT13, PADI2, PAFAH1B2, PAIP2B, PATJ, PEX26, PGP, PLCG2, PRICKLE3, PRRG2, REPS2, RFTN1, RNF126P1, RPAP1,
RWDD2A, SGMS1, SIDT1, SLC46A3, SP1, SPIDR, STAG3, STAG3L4, STARD13, STK25, SUSD6, TMPRSS4, TMSB15A, TRAF2, TTC33, UBE2L6, VEGFC, VGF, ZKSCAN3, ZMYM1, ZNF408
